Organism: Mus musculus
Source: Enrichr library Gene Perturbations from GEO
Set type: genes differentially expressed after knockdown, knockout, mutation or overexpression of the named gene
Resource: http://www.ncbi.nlm.nih.gov/geo/

Up-regulated or higher (362):
Eif4g2, Vdac1, Nefm, Nipsnap1, Cisd1, Sox4, Psd, Sbk1, Ssbp2, Ubqln2, Psma7, Tspan3, Bex1, Slc39a10, Malat1, Uqcrc1, Evl, Ahcyl1, GM19420, Rsrp1, Ptn, Pisd-ps3, Zfp704, Vapa, Ywhaz,
Sptan1, Rheb, Rad21, Map1lc3a, Raph1, Slc25a1, Tcl1b3, Zc2hc1a, Arhgap33, Tubb2a-ps2, Vps4a, Mex3b, Pcdh9, Plxna2, Stmn1, Elavl2, Pxdn, Gabarap, Igfbp5, Tspan13, Epm2aip1, Arpc2, Pum1, Fdps, Snap91,
Synj1, Gm8203, Naca, Prkar1b, Gm12481, Mpc1, Gm3373, Dner, Rabac1, C1qtnf4, Calm1, Frmd4a, Itm2c, Fabp5, Mef2c, Hnrnpk, Scn3b, Gng10, Nefl, Sox11, Myt1l, Hnrnpa2b1, Pabpn1, Ogt, Eef1a1,
Gpi1, Nicol1, Wdr7, Pin1, Rpl6, Nbea, Tcf25, Rpl14-ps1, Rpl10a, B230214O09Rik, Grm5, Pabpc1, Pafah1b2, Xist, Ttc3, Gm2897, Anapc5, A930013F10Rik, Ptprz1, Lancl1, Adgrl2, Slc22a17, Ptgds, Ftl1, Rab6a,
Trank1, G3bp2, Cldn5, Map2, Mtpn, Bsg, Ybx3, Gng2, Zbtb18, Rpl11, Gm4596, Marcks, Rpl15, Uchl1, Nrep, Sf3b1, Mir124a-1hg, Elavl3, Col4a1, Rbm5, Pgk1, H3f3b, Scoc, Prkacb, Bnip3,
Gnb2, Atp5f1b, Nsmf, Dlgap4, Pcbp4, Gm2223, Elmod1, Flna, Septin3, Morf4l1-ps1, Rsph3b, H2ac23, Erdr1x, Mrps12, Dcx, Mat2a, Rbfox1, Mapre2, Ints6, Mier3, Gm13363, Tubb3, Dpysl3, Ldha, Cadm1,
Rpl7, Rab3a, Acat1, Elob, Eif3k, Smad4, Pafah1b3, Ndfip1, Hspa8, BC094435, Atp5mk, Lmo3, Clk1, Snhg11, Serinc1, Fam241b, Hdac3, Tcf4, Dmxl2, Map1lc3b, Stx16, Dync1i2, Psmd8, Mir100hg, Ccnl2,
Actg1, Map1b, Ddx6, H19, Ndn, Ackr1, Coa3, Ank3, 3000002C10Rik, Gnaq, Rpl12, Mapk3, Prepl, Trim2, 9630010G10Rik, Glul, Tubb2b, Cd200, Nnat, Taldo1, Rufy3, Psme1, Arl2bp, Plppr2, Swi5,
Septin5, Slc9a6, Pbrm1, Gap43, Adcy1, Clcn3, Add1, Arxes2, LOC100503721, Hnrnpul1, Nsfl1c, Rpl8, Shroom2, Casp3, Ap2m1, Rnf167, Cadps, Gnai1, Psmb4, Gm11702, Dipk1b, Ddit4, Rpl35, Gpm6a, Srsf5,
Rtn3, Ldb1, Gm5805, Pfkp, Tia1, Atp6v0c, GM3601, Ampd2, Ywhaq, Mgst3, Rnf227, Stmn2, Prkaca, 2610319H10Rik, Syt4, Ddx17, Id4, Pja1, Gapdh, Reln, 5330431K02Rik, Zmynd11, Sptssa, Pgam1, Miat,
Pisd-ps1, Grina, Pak3, Wdr82, Srsf7, Ddx5, Rpl32, Eif3f, Kctd12, Cxadr, Rtn4, Oaz1-ps, Eif5a, Apoe, Ran, Hsbp1, Atp6v0e2, Leprotl1, Cspg5, Rtl8c, Celf2, Ppp1cb, Gria2, Enc1, Gm6402,
Scand1, Rps24, Wsb1, Ice1, Cox6b1, H2bc27, Morf4l2, Trim67, Tenm2, Negr1, Luc7l3, Prkar2b, Mapt, Rprm, Slc17a6, Tsen34, Celf4, Celf5, Nedd4, Neurod6, BC030308, GM19558, Ly6h, Tpi1, Snrpd2,
Mllt11, Stt3b, Pgrmc1, Atp5f1d, Actb, Pkm, Nme2, Hnrnpdl, Rab10, Cstf2t, Id2, Tjp1, Ppib, Ppp2ca, Enpp5, Fam32a, Snhg14, Strn4, Pcdh8, Cadm4, Rps12, Aldoa, Abi2, Oga, Psmd14,
LOC100505062, Pkia, Mir124-2hg, Hbb-b1, Gng3, Tspoap1, Hba-a2, Cirbp, Clptm1l, Saraf, LOC630855, Stub1, Rps7, Srrm2, Prdx2, Taf9-ps, Zc3h11a, Clmp, Rps15a, Gramd1a, Rpl18, Ubc, Atp6ap2, Ssr2, Shtn1,
Selenom, Eno1b, Tecr, Tcf7l2, Brk1, Tuba3a, Fxyd6, Ap3s1, Ywhag, Tlcd3b, Cmip, Gps1

Down-regulated or lower (238):
1110006E14RIK, Abhd17c, Abracl, Ago1, Akirin1, Alyref2, Apex1, Arl8a, Atp5mc3, Atp5pd, Atp5pf, AY036118, Basp1, BC031181, Bex2, Bex3, Bhlhe22, Bod1, C030027H14Rik, C1qbp, Camk2n2, Carm1, Cct5, Cdk2ap1, Cfdp1,
Cfl1, Chchd2, Chmp1a, Cks1b, Cnih1, Cnih2, Cox6a1, Cox7a2, Crmp1, Csnk2b, Csrp2, Cst3, Ctbp1, Ctxn1, Dazap2, Dbi, Dctn3, Ddah2, Ddx1, Dek, Dpy30, Dstn, Dtx3, Dynlt1a, Ecrg4,
Eef1a2, Efnb3, Eid1, Eid2, Eif1b, Emc10, Fabp7, Fam216a, Fam219a, Fbxl16, Fgfbp3, Fth1, Fus, Ghitm, Glo1, Glrx5, Gm10221, Gm10269, Gm10335, Gm12191, Gm13430, Gm2710, Gm3150, Gm4076, Gm8225,
Gng5, Gstp1, Gtf2a2, H2az1, H3f5, Hacd1, Hcfc1r1, Hnrnpa0, Hnrnpl, Hoxb5, Ik, Iscu, Jund, Khdrbs3, Klhl13, Klhl23, Lamp1, Laptm4a, Ldhb, LOC100044627, LOC100503055, LOC100504949, Lsm5, Maged1, Mcf2l,
Mcts1, Meg3, Mid1ip1, Midn, Mirg, Mn1, Mrfap1, Mt2, Mt3, Mtch1, Myl6, Ndufa1, Ndufa5, Ndufa6, Ndufb11, Ndufb4c, Ndufb9, Ndufs2, Nedd8, Nell2, Neurod1, Nfyc, Nme1, Npm1, Nutf2,
Olig1, Pantr1, Pcbp1, Pcbp2, Pcna, Pdhb, Pebp1, Pfdn6, Pfn1, Pip4p2, Pltp, Polr2b, Polr2k, Pomp, Ppia, Prmt8, Psmb7, Psmd6, Ptma, Purg, Rack1, Rad23b, Ranbp1, Rars1, Rbbp7,
Rhob, Rian, Rnf145, Rpl14, Rpl18a, Rpl21, Rpl22, Rpl22l1, Rpl23, Rpl23a, Rpl24, Rpl26, Rpl27a, Rpl28, Rpl36, Rpl37a, Rpl38, Rpl4, Rpl41, Rpl5, Rpl7a, Rplp0, Rplp1, Rplp2, Rps12-ps24,
Rps18, Rps18-ps6, Rps2, Rps21, Rps23, Rps26, Rps27a, Rps27l, Rps27rt, Rps28, Rps3a1, Rps4x, Rps8, Selenop, Selenow, Serpine2, Sf3a2, Slc25a3, Smdt1, Snap25, Snhg8, Snrnp27, Snrpe, Snrpf, Snrpg,
Snx17, Sparc, Sparcl1, Srm, Srp9, Stmp1, Suclg1, Sumo1, Sumo2, Syn1, Tbcb, Tcp1, Timm8b, Tmbim6, Tmcc2, Tmem147, Tmem223, Tmem254, Tmsb10, Tmsb4x, Tomm6, Tox2, Tprg1l, Tpt1, Trim32,
Tspyl4, Ttr, Ttyh3, Tubb4a, Tubb5, Uba52, Uqcrb, Uqcrh, Vat1l, Wasf1, Wdr83os, Zcchc12, Zfp386

Gene set: MEG3 KO mouse GSE18742 sample 3000
Study: GSE18742
